Organism: Homo sapiens
Source: Harmonizome dataset NIBR DRUG-seq U2OS MoA Box Gene Expression Profiles
Set type: drug perturbation
Association: gene-drug perturbation associations by differential expression of gene following drug perturbation
Measurement: gene expression by RNA-seq

Increased expression (57):
- PQBP1 (polyglutamine binding protein 1)
- RPS15 (ribosomal protein S15)
- TAGLN (transgelin)
- FBXW5 (F-box and WD repeat domain containing 5)
- FAU (FAU ubiquitin like and ribosomal protein S30 fusion)
- RPL37A (ribosomal protein L37a)
- RPS5 (ribosomal protein S5)
- LSM7 (LSM7 homolog, U6 small nuclear RNA and mRNA degradation associated)
- RPL31 (ribosomal protein L31)
- RPS16 (ribosomal protein S16)
- RPL38 (ribosomal protein L38)
- RPLP2 (ribosomal protein lateral stalk subunit P2)
- UBC (ubiquitin C)
- RPL18A (ribosomal protein L18a)
- NDUFB10 (NADH:ubiquinone oxidoreductase subunit B10)
- RPS29 (ribosomal protein S29)
- GAPDH (glyceraldehyde-3-phosphate dehydrogenase)
- ROMO1 (reactive oxygen species modulator 1)
- ZNRD2 (zinc ribbon domain containing 2)
- TIMP1 (TIMP metallopeptidase inhibitor 1)
- TNNI3 (troponin I3, cardiac type)
- MLF2 (myeloid leukemia factor 2)
- MVP (major vault protein)
- RPS27 (ribosomal protein S27)
- DAD1 (defender against cell death 1)
- ATOX1 (antioxidant 1 copper chaperone)
- NDUFA11 (NADH:ubiquinone oxidoreductase subunit A11)
- BOP1 (BOP1 ribosomal biogenesis factor)
- NT5C (5', 3'-nucleotidase, cytosolic)
- RNF223 (ring finger protein 223)
- PSMB3 (proteasome 20S subunit beta 3)
- HDGF (heparin binding growth factor)
- GNA12 (G protein subunit alpha 12)
- PSMB6 (proteasome 20S subunit beta 6)
- SNX8 (sorting nexin 8)
- UQCR11 (ubiquinol-cytochrome c reductase, complex III subunit XI)
- TIMM17B (translocase of inner mitochondrial membrane 17B)
- UQCC3 (ubiquinol-cytochrome c reductase complex assembly factor 3)
- TRAP1 (TNF receptor associated protein 1)
- MYL12B (myosin light chain 12B)
- BLVRB (biliverdin reductase B)
- CST3 (cystatin C)
- NDUFA13 (NADH:ubiquinone oxidoreductase subunit A13)
- RPL18 (ribosomal protein L18)
- KRT18 (keratin 18)
- PES1 (pescadillo ribosomal biogenesis factor 1)
- HSPA4 (heat shock protein family A (Hsp70) member 4)
- ATP5ME (ATP synthase membrane subunit e)
- CCDC12 (coiled-coil domain containing 12)
- PRMT1 (protein arginine methyltransferase 1)
- CD59 (CD59 molecule (CD59 blood group))
- TBCB (tubulin folding cofactor B)
- PYCR1 (pyrroline-5-carboxylate reductase 1)
- TMEM9 (transmembrane protein 9)
- GALK1 (galactokinase 1)
- YDJC (YdjC chitooligosaccharide deacetylase homolog)
- MICALL1 (MICAL like 1)

Decreased expression (22):
- DHRS2 (dehydrogenase/reductase 2)
- ACTG1 (actin gamma 1)
- PKM (pyruvate kinase M1/2)
- ATP6V0C (ATPase H+ transporting V0 subunit c)
- LRRC37B (leucine rich repeat containing 37B)
- COBL (cordon-bleu WH2 repeat protein)
- SEC14L2 (SEC14 like lipid binding 2)
- TPT1 (tumor protein, translationally-controlled 1)
- BLMH (bleomycin hydrolase)
- VPS72 (vacuolar protein sorting 72 homolog)
- RPL4 (ribosomal protein L4)
- MAGED1 (MAGE family member D1)
- ERH (ERH mRNA splicing and mitosis factor)
- GALNS (galactosamine (N-acetyl)-6-sulfatase)
- ZNF580 (zinc finger protein 580)
- PABPC4 (poly(A) binding protein cytoplasmic 4)
- PPM1G (protein phosphatase, Mg2+/Mn2+ dependent 1G)
- ADORA2B (adenosine A2b receptor)
- DDX11 (DEAD/H-box helicase 11)
- ID1 (inhibitor of DNA binding 1)
- EIF1 (eukaryotic translation initiation factor 1)
- INO80C (INO80 complex subunit C)

Gene set: AB-79-ZD24_0.1uM
Dose=0.1uM, Dopamine D4 receptor antagonist-1, DRD4 antagonist targeting DRD4 (Novartis, 2099556)
Link: https://pubchem.ncbi.nlm.nih.gov/compound/2099556
